Co-Ordinate Candidate Topoisomerase Inhibitors GSE43526 1
Mus musculus, Enrichr library RNAseq Automatic GEO Signatures Mouse

Study: GSE43526
Set type: genes differentially expressed between conditions of a GEO RNA-seq study

Up-regulated or higher (250):
Nhsl2, Rpl36a-ps2, Ei24, Ism2, Ccdc88b, Olfm4, Alox5, Ceacam16, Wnt2, Gpx3, Fkbp14, Ankrd50, Rin1, Arid3a, Gm43720, Mrap2, Serf1, Ap1g2, Lefty2, Ctxn2, Sik1, Perp, Hyal3, Kitl, Efnb2,
Rrp1b, Ptger4, Bcl2l11, Gpr75, Ldaf1, Slc31a2, Carhsp1, Rnf112, Tmppe, Matn4, Amz1, 1600029O15Rik, Pnma8b, Zfp7, Elk1, Sowahc, Slc26a9, Acer2, Dctd, Blcap, Pgf, Ahcy, Qng1, Prnd, Fndc9,
Aloxe3, Adgra1, Zfp108, Synm, Tubd1, Inpp1, Jph2, Plek2, Fgf10, Sp6, Scel, Rgs5, Ebpl, Rab26, Asl, Lysmd3, Kctd4, Kctd12, Mmgt2, Ltb4r1, 2610042L04Rik, Gm8050, Cox4i2, Zfp791, Zbtb42,
Adgrg2, Efnb1, Smco3, St14, Slc67a1, Plxdc1, Mapk13, Cgref1, Cbfa2t3, Shpk, Cgn, Tmem44, H2-DMa, Limk2, Pcdh18, Rspo3, AA415398, Nsmce3, Hspa1l, Pcbd1, Hilpda, Rpain, Lpar6, P2rx5, Dffb,
C1qtnf1, Bend5, Lnx2, Wnt7b, Aspdh, Prokr2, Stab2, Castor1, Epha2, Fam110a, Decr2, Ankrd34c, Rbm11, Lratd1, Nipal4, D630023F18Rik, Traip, Ltb4r2, Krt1, Trhr, Hba-a1, Rbm43, Cpz, Gprin2, Sgca,
Rcbtb1, Ifngr2, Tspan11, Fzd10, Snx22, Mgarp, Insyn2b, Nudt17, Trim7, Wdr6, Ociad2, Cxxc4, Grhl3, Ocrl, Slc39a6, Lamb3, Trpm8, Fzd1, Ca12, Ubap1l, Adamts18, Wscd1, Masp1, Cish, Nradd,
Sh3bgrl2, Jup, Exoc3l2, Mab21l3, Nlrp6, Enc1, Ptprh, Sytl1, Htr1a, Ube2l6, Ampd2, Rgs9bp, Gm16580, Pcyox1l, Nectin4, Gse1, Fstl3, Slc4a11, Cltb, Bscl2, Ethe1, Lpar2, Rad51d, Zfp663, Sfrp2,
Tert, Spr, Mapk1ip1, Cntn2, Rpusd2, Egln3, BC024139, Lztr1, Plcxd1, Ccdc116, Ano5, Abca8a, Tnfrsf22, Sertm1, Fxyd2, Cdr2l, Cisd3, Has3, Arhgdib, Mdga1, Gdpd5, Slc27a3, Hbq1b, Cdkl1, RP23-316L10.2,
Zfp618, Gm2956, Calca, Mageh1, Il34, Ppm1n, Ppp1r18, Rgs16, Galr2, Sez6, Arhgef16, Fblim1, Dck, Atg9b, AW551984, Mc4r, Bcor, Gpr139, Tstd3, Gpr21, Smarcd3, Neurod1, Tmem19, Kif26a, Cdk18,
Arhgap27, Itpripl1, Dhh, Rtl5, Myh7, H2-Eb1, Zfp78, Mpg, 5730507C01Rik, Scml4, Pcp4, Ccl11, Henmt1, Slc10a4, Lix1l, Trim36, Mtus1, Fcor, Bnip5, Edaradd, Zfp811, Ccdc71l, Tmsb15b1, Ulk1, Akap1

Down-regulated or lower (250):
2210408I21Rik 5730522E02Rik Abcc4 Dcc Abhd3 Acsf2 Acss1 Adamts12 Adarb2 Adgrl3 Adora2b Aff3 Agbl4 AI464131 Ak8 Alk Als2cl Ank2 Aqp4 Arb2a Arid1b Astn2 Atf6 Atrnl1 Atxn1
B3galt1 Bach2 Bcan Bcas3 Bmpr1b C1ql1 C1ql2 C3 C4b Ca3 Cacna1c Cacna2d3 Cadm2 Camk1d Ccdc13 Ccdc141 Ccser1 Cdh11 Cdh12 Cdh13 Cdkal1 Celf2 Cntn4 Cntn5 Cntnap5a
Cntnap5b Col19a1 Cpq Csmd1 Csmd2 Csmd3 Ctnna2 Ctnnd2 Cxcl5 Dab1 Dennd1a Dgkb Diaph2 Dis3l2 Dlk1 Dock1 Dpp10 Dpyd Dtna Eda Egfem1 Egfr Epha6 Erbb4 Erc2
Eva1a Exoc4 Exoc6b Ext1 Fam163a Farp1 Fat3 Fbxl17 Fbxo36 Fggy Fhod3 Fmn2 Frmpd4 Fut8 Fxyd1 Gabrb1 Galntl6 Gfap Glycam1 GM38400 Gm5540 Gm973 Gmds Gpc3 Gpc5
Gpc6 Gpr37l1 Gramd2b Gria1 Grid1 Grid2 Grik2 Grm7 Hdac4 Icosl Igsf1 Igsf11 Il1rapl1 Il1rapl2 Immp2l Inpp4b Itih3 Itih5 Itpr2 Kcnip4 Kcnma1 Kcnn2 Kcnt2 Klf15 Large1
Lingo2 Lpp Lrba Lrp1b Lsamp Macrod1 Magi2 Maml2 Maml3 Mapk4 Marchf1 Mcc Mctp1 Mdga2 Mgat5 Mmp16 Mt1 Myh8 Myo16 Myo6 Naaladl2 Nbea Nckap5 Nebl Negr1
Nell1 Nfia Nkain2 Nlgn1 Nog Npas3 Nppc Nrg3 Nrxn1 Nrxn3 Ntm Ntrk2 Opcml Id3 Pacrg Pard3 Pard3b Pbx1 Pcca Pcdh15 Pcdh7 Pcdh9 Pde7b Pdgfra Phlpp1
Pitpnc1 Plpp3 Ppargc1a Ppp3ca Prdm16 Prkca Prkg1 Prkn Prodh Prrx2 Ptprd Ptprg Ptprk Ptprm Ptprn2 Ptprt Rbms3 Reln Rfx3 Rfx4 Rgcc Rgs6 Rnf144a Robo2 Rsrc1
Ryr2 Ryr3 S1pr1 Sash1 Sbf2 Sdk1 Setbp1 Sfxn5 Sgcd Shisa6 Shisa8 Sil1 Slc1a3 Slc24a3 Slc2a13 Slc2a4 Slc35f1 Slc4a4 Slc9a9 Slit3 Snd1 Sntg1 Sox6 St6galnac3 Strip2
Tcf4 Tenm1 Tenm2 Tenm3 Tenm4 Thrb Thsd4 Thsd7b Timp4 Tln2 Tlr2 Tmem100 Tmem132d Tmtc2 Tnik Trappc9 Trpm3 Trps1 Ttpa Vps13b Vwa8 Wwox Xylt1 Zfp521 Zfp536
